# CAMKK2 knockdown 96h HT29

Organism: Homo sapiens
Source: Enrichr library L1000 Kinase and GPCR Perturbations
Set type: genes differentially expressed after knockdown, knockout, mutation or overexpression of the named gene
Resource: https://clue.io/

Up-regulated or higher (300):
ABHD18, ABO, ACADVL, ADAM30, ADAMTS7, AHCYL1, AKAP3, AMELY, ANP32A-IT1, ANXA2P1, AOC4P, APOL2, AREL1, ARHGAP33, ARHGDIA, ARHGEF2, ARNT, ASIC3, ATOH1, ATP5F1B, ATP5ME, ATP6V0A1, ATXN8OS, BCL2, BCS1L,
BHMT2, BIRC7, BRF1, C1orf116, CABP5, CALM2, CCDC9, CCR6, CCT8L2, CD69, CDHR1, CDK10, CDK5R2, CDX1, CDX2, CEP68, CFAP70, CFAP74, CLCN4, CLEC16A, CNOT2, CNOT3, CPSF1, CPSF4, CST6,
CST8, CXCL9, DIAPH1, DIS3, DLX6, DMAC2, DMWD, DNAH2, DPF3, DRICH1, DYRK1B, E2F5, EIF2B3, ELL, EPB41L5, ERH, ETV2, FABP2, FAM182A, FAN1, FCN2, FGF20, FKBP8, FLJ11710, FNDC8,
FOXP3, GABRA2, GATAD1, GFOD1, GLI1, GPATCH4, GPER1, GPR6, GPT, GRAP2, GRIK1, GRM6, GRN, GTF2F1, GUCY2F, H3C6, HIC1, HIF3A, HIVEP1, HMGCS1, HRH2, HSD11B1, HSD11B2, HTR2C, HTR6,
HTR7, HYAL4, IGLV4-60, IKZF4, IL36RN, IL5, INPP4A, IQCC, IQSEC3, IRF4, JAG1, KATNIP, KCNA4, KCNC3, KCND3, KCNH2, KCNJ13, KCNQ2, KIAA0509, KIR2DL2, KLRK1, KNOP1, KRT33B, LFNG, LIMD2,
LMBR1L, LOC100131510, LOC100507009, LOC100507619, LOC399904, LOC441204, LOC79999, LRCH1, LYPLA2, MAGI1, MAL, MAP3K11, MAPK8IP3, MARCHF5, MAX, MBOAT7, MECOM, MEP1B, MKKS, MKRN3, MMP24, MRPL9, MUC13, MVD, MVP,
MYF5, MYO16, MYO5A, MYOG, NACA, NCOR2, NDST4, NDUFAF5, NDUFB7, NDUFS6, NECAB3, NFX1, NRBP1, NT5M, NTN3, OPRD1, OR10H1, OR12D2, OR51E2, P2RX3, PAFAH1B1, PARP3, PAX4, PCCA, PCDHA9,
PCDHB12, PDCD1, PDZD7, PFDN1, PFN1, PHAF1, PIAS1, PICK1, PIGQ, PKD1, PLAAT2, PLCB1, PNO1, PNPLA2, POFUT2, POLL, POU6F1, PPDPF, PPME1, PPY2P, PRKAG2, PRKN, PRKY, PRMT2, PRPF31,
PRRC2C, PTPN1, PXN, RAB2A, RAD50, RAD52, RAP1GAP, RASAL1, RAX, RBPJ, REPS1, RGS12, RGS6, RGSL1, RIOK3, RNF39, RSU1, RTEL1, S1PR2, SBF1, SCAND2P, SCFD1, SDK2, SGPL1, SIGLEC15,
SIGLEC9, SIRPB1, SIX5, SLC16A3, SLC22A7, SLC26A1, SLC9A7, SMAD3, SMO, SNED1, SNRNP35, SPI1, SPINT3, SPP1, SSX1, ST6GALNAC2, ST8SIA3, SUGP2, SUPT5H, SUZ12P1, SYNJ2, SYP, TAAR5, TAP2, TBX6,
TEDAR, TNFAIP2, TNFAIP3, TNFRSF25, TNFRSF8, TNS1, TPSG1, TRAF3IP3, TRIM15, TRIM17, TRMU, TRPA1, TSC2, TSEN2, TSPAN5, TSPO, TUBA8, UBR2, UBTD1, ULBP1, UPK1A, USO1, USP22, VAPA, VARS1,
VEZT, VPS16, VPS53, WFDC1, WFDC2, WNT16, ZBTB17, ZBTB43, ZCWPW1, ZIC4, ZNF135, ZNF154, ZNF205, ZNF292, ZNF324, ZNF345, ZNF692, ZNF710, ZNF750, ZNF767P, ZNHIT1, ZSCAN2, ZSWIM1, ZSWIM8, ZZZ3

Down-regulated or lower (300):
ABCB4 ABCC2 ABCG2 ACAP2 ACIN1 ACTR1B ACYP1 ADGB ADGRG6 ADIPOR2 ADRA1A AGA AHI1 AIP ALKBH1 ANKEF1 ANKRD1 ANKS1B AP2B1 APOBEC3F ARHGEF28 ASB4 ATXN7L3B BRDT BTD
BTF3P11 BUB1 C1orf174 C6orf62 CAMK2G CCAR2 CCNB2 CD164 CD3G CD5L CDC25C CDC42EP2 CDKN2C CENPC CENPO CENPU CERT1 CETN2 CETP CFAP298 CHMP4A CLEC1B CLEC4M COL19A1 CSTF1
CSTF2 CTAGE11P CTRB2 CUL2 CUL4B DBI DBNDD1 DCTN4 DCUN1D4 DDX19A DDX49 DEF8 DELEC1 DEPP1 DGCR11 DGCR6L DHFR DHODH DHX9 DIAPH2-AS1 DMD DNAJC8 DSCC1 DSN1 DSPP
DTL E2F8 EFCAB14 ELOA2 EOGT EPB42 EPM2A ERLIN2 EXOSC2 FAM124B FAM168A FDXR FGF22 FKRP FLJ20712 FOXD3 FRMD8 FSCN2 GABRG3 GADD45B GAPDH GAPVD1 GCH1 GCM2 GINS3
GIPR GIT2 GLO1 GLP2R GLS2 GPR135 GPR68 GRIN2D GRM7 GTF3C5 H2BC13 H4C6 H4C7 HACD3 HERC4 HES2 HGFAC HIGD1A HIRIP3 HMGN2 HSD17B11 HSPA1L HSPA4L IARS2 IFNA1
IFRD2 IFT81 IGHG1 IK IL23A JAK1 JMJD6 KCNH1 KCTD20 KIAA1661 KRT36 LAS1L LBX1 LHX5 LLPH LMF1 LOC57399 LPAL2 LY9 MACO1 MAP7D3 MAPK1IP1L MCHR1 MDM2 MED12
MED16 MED17 MED27 MED4 METTL4 MEX3C MFAP1 MIA2 MLX MMP16 MNAT1 MORF4L2 MRE11 MRPL19 MRPS7 MTERF1 MTF2 MTHFD1 MTMR7 MYL12B NECTIN3 NFKB1 NOP14-AS1 NOP16 NPC2
NPVF NR1I3 NR2C1 NR2C2 NRAS NRXN1 NSL1 NUDT9 NUP50 NUSAP1 ORC5 PABPC3 PAX3 PCBD1 PCID2 PCP4 PCTP PCYT1B PDAP1 PEX16 PGK1 PGLYRP1 PGM1 PIH1D1 PIN4
PJA1 PLPP3 POLD2 POLE PPP1R3A PPP2R2B PPP3CA PPT1 PRDM5 PREX2 PRM1 PRORP PSMA2 PTTG2 PUS7 PYHIN1 RAD51 RAP2C RAVER2 RBBP9 RCHY1 REPS2 RGS11 RNF113A RNF17
RNFT1 RNPS1 ROS1 RPLP2 RPS15A RPS20 RPS27A S100A13 SARS2 SCCPDH SCN1A SCN9A SELENBP1 SELENOT SETD3 SIRAL2 SKA1 SLC18A1 SLC27A5 SLC47A1 SLFN12 SMG7-AS1 SMPDL3B SNRNP40 SNTB2
SOX1 SPATA6L SPO11 STAT1 SUCO SUPT3H SUV39H2 TAF11 TBC1D31 TBX3 TEF TERF2 THAP11 TM2D3 TMCO1 TMPO TMT1A TNFRSF9 TNKS TNP2 TOMM20 TOP3A TRA2B TRMT44 TSBP1
TTC1 TTLL5 TUBGCP3 TYRO3 UBE2A USP12 USP33 USP39 VCX2 VPS13C VPS26C WAC WRAP53 ZBTB6 ZNF174 ZNF184 ZNF329 ZNF41 ZNF442 ZNF556 ZNF606 ZNF813 ZNHIT3 ZPR1P1 ZWILCH
